Organism: Homo sapiens
Source: Harmonizome dataset Carcinogenome Chemical Perturbation Carcinogenicity Signatures
Set type: small molecule perturbation
Association: gene-small molecule perturbation associations by differential expression of gene following small molecule perturbation
Measurement: gene expression by L1000 assay

Increased expression (25):
CYCS, INPP4B, RRS1, SUV39H1, MAMLD1, UBQLN2, BZW2, P4HTM, CCDC85B, MYLK, PPARG, SQOR, LPAR2, MAPKAPK5, HLA-DMA, HOXA10, PLSCR1, NPDC1, MICALL1, VPS28, HEBP1, VAV3, DENND2D, GNA15, PLSCR3

Decreased expression (26):
- CCDC86 (coiled-coil domain containing 86)
- HERPUD1 (homocysteine inducible ER protein with ubiquitin like domain 1)
- PCNA (proliferating cell nuclear antigen)
- GNAS (GNAS complex locus)
- THAP11 (THAP domain containing 11)
- ZNF586 (zinc finger protein 586)
- NRIP1 (nuclear receptor interacting protein 1)
- RPN1 (ribophorin I)
- SCAND1 (SCAN domain containing 1)
- SLC35A1 (solute carrier family 35 member A1)
- LDHD (lactate dehydrogenase D)
- PKIG (cAMP-dependent protein kinase inhibitor gamma)
- TLR4 (toll like receptor 4)
- FHL2 (four and a half LIM domains 2)
- EIF5 (eukaryotic translation initiation factor 5)
- EGF (epidermal growth factor)
- MAP4K4 (mitogen-activated protein kinase kinase kinase kinase 4)
- NUTF2 (nuclear transport factor 2)
- NLGN4Y (neuroligin 4 Y-linked)
- TRAP1 (TNF receptor associated protein 1)
- HAGH (hydroxyacylglutathione hydrolase)
- RRP12 (ribosomal RNA processing 12 homolog)
- NSDHL (NAD(P) dependent 3-beta-hydroxysteroid dehydrogenase NSDHL)
- ABCF3 (ATP binding cassette subfamily F member 3)
- ARHGEF26 (Rho guanine nucleotide exchange factor 26)
- HSPA8 (heat shock protein family A (Hsp70) member 8)

Gene set: CRCGN009_HEPG2_24H:M22
kepone 2.65 um perturbation at 24 h in HEPG2 (Carcinogenome)
